Organism: Homo sapiens
Source: Enrichr library LINCS L1000 Chem Pert
Set type: genes differentially expressed after treatment with a drug or compound
Resource: https://clue.io/

Up-regulated or higher (100):
- CD40 (CD40 molecule)
- FZD7 (frizzled class receptor 7)
- AAGAB (alpha and gamma adaptin binding protein)
- DLEC1 (DLEC1 cilia and flagella associated protein)
- ST3GAL6 (ST3 beta-galactoside alpha-2,3-sialyltransferase 6)
- KDM4A (lysine demethylase 4A)
- PKP3 (plakophilin 3)
- HUS1 (HUS1 checkpoint clamp component)
- SPICE1 (spindle and centriole associated protein 1)
- CDK8 (cyclin dependent kinase 8)
- KNG1 (kininogen 1)
- MEIS3P1 (Meis homeobox 3 pseudogene 1)
- CCL25 (C-C motif chemokine ligand 25)
- FBXL12 (F-box and leucine rich repeat protein 12)
- TRIM13 (tripartite motif containing 13)
- AKT1 (AKT serine/threonine kinase 1)
- ASAP2 (ArfGAP with SH3 domain, ankyrin repeat and PH domain 2)
- ZNF33B (zinc finger protein 33B)
- IL17RC (interleukin 17 receptor C)
- LSM14A (LSM14A mRNA processing body assembly factor)
- CYTH1 (cytohesin 1)
- UTP14A (UTP14A small subunit processome component)
- NEU2 (neuraminidase 2)
- FAM149B1 (family with sequence similarity 149 member B1)
- LAMP2 (lysosome associated membrane protein 2)
- ANKRA2 (ankyrin repeat family A member 2)
- ITGB3 (integrin subunit beta 3)
- PMPCA (peptidase, mitochondrial processing subunit alpha)
- UBQLN2 (ubiquilin 2)
- CALU (calumenin)
- LAP3 (leucine aminopeptidase 3)
- MVB12B (multivesicular body subunit 12B)
- C5 (complement C5)
- CRBN (cereblon)
- NR2F6 (nuclear receptor subfamily 2 group F member 6)
- TCERG1 (transcription elongation regulator 1)
- AKR1A1 (aldo-keto reductase family 1 member A1)
- PNLIPRP2 (pancreatic lipase related protein 2 (gene/pseudogene))
- MLX (MAX dimerization protein MLX)
- ADH5 (alcohol dehydrogenase 5 (class III), chi polypeptide)
- ARID5B (AT-rich interaction domain 5B)
- HSPA13 (heat shock protein family A (Hsp70) member 13)
- P2RY14 (purinergic receptor P2Y14)
- NALF1 (NALCN channel auxiliary factor 1)
- NCR3 (natural cytotoxicity triggering receptor 3)
- SYNRG (synergin gamma)
- CCKAR (cholecystokinin A receptor)
- CBLL1 (Cbl proto-oncogene like 1)
- PRNP (prion protein (Kanno blood group))
- CDKN2D (cyclin dependent kinase inhibitor 2D)
- ADCY2 (adenylate cyclase 2)
- ARHGAP28 (Rho GTPase activating protein 28)
- SIGLEC8 (sialic acid binding Ig like lectin 8)
- P2RY2 (purinergic receptor P2Y2)
- CREB1 (cAMP responsive element binding protein 1)
- C1QB (complement C1q B chain)
- DNASE2 (deoxyribonuclease 2, lysosomal)
- WFDC8 (WAP four-disulfide core domain 8)
- NBR1 (NBR1 autophagy cargo receptor)
- EI24 (EI24 autophagy associated transmembrane protein)
- IMPDH1 (inosine monophosphate dehydrogenase 1)
- QKI (QKI, KH domain containing RNA binding)
- USP7 (ubiquitin specific peptidase 7)
- NPHP4 (nephrocystin 4)
- CA14 (carbonic anhydrase 14)
- AKT3 (AKT serine/threonine kinase 3)
- C1QA (complement C1q A chain)
- NOX4 (NADPH oxidase 4)
- AMDHD2 (amidohydrolase domain containing 2)
- HEBP1 (heme binding protein 1)
- AK2 (adenylate kinase 2)
- COCH (cochlin)
- NUP214 (nucleoporin 214)
- STUM (stum, mechanosensory transduction mediator homolog)
- IL6ST (interleukin 6 cytokine family signal transducer)
- MTMR7 (myotubularin related protein 7)
- PRPF18 (pre-mRNA processing factor 18)
- PATJ (PATJ crumbs cell polarity complex component)
- PLIN3 (perilipin 3)
- TM4SF1 (transmembrane 4 L six family member 1)
- APOOL (apolipoprotein O like)
- MAP2K2 (mitogen-activated protein kinase kinase 2)
- APOE (apolipoprotein E)
- CCND2 (cyclin D2)
- IDH3A (isocitrate dehydrogenase (NAD(+)) 3 catalytic subunit alpha)
- SH3BP5 (SH3 domain binding protein 5)
- VEGFA (vascular endothelial growth factor A)
- HNF4G (hepatocyte nuclear factor 4 gamma)
- RARB (retinoic acid receptor beta)
- CACNG4 (calcium voltage-gated channel auxiliary subunit gamma 4)
- DDX28 (DEAD-box helicase 28)
- ATP6V0A1 (ATPase H+ transporting V0 subunit a1)
- CACNG5 (calcium voltage-gated channel auxiliary subunit gamma 5)
- ERLIN1 (ER lipid raft associated 1)
- AASS (aminoadipate-semialdehyde synthase)
- POU3F2 (POU class 3 homeobox 2)
- MT1G (metallothionein 1G)
- RBCK1 (RANBP2-type and C3HC4-type zinc finger containing 1)
- MPP3 (MAGUK p55 scaffold protein 3)
- HTR5A (5-hydroxytryptamine receptor 5A)

Down-regulated or lower (69):
- AAK1 (AP2 associated kinase 1)
- CDC42BPA (CDC42 binding protein kinase alpha)
- CYP3A43 (cytochrome P450 family 3 subfamily A member 43)
- EIF1AX (eukaryotic translation initiation factor 1A X-linked)
- LINC00588 (long independently transcribed non-coding RNA 588)
- DNAH3 (dynein axonemal heavy chain 3)
- CPE (carboxypeptidase E)
- RPL39L (ribosomal protein L39 like)
- BSDC1 (BSD domain containing 1)
- NUS1P3 (NUS1 pseudogene 3)
- CLSTN1 (calsyntenin 1)
- DYNLL1 (dynein light chain LC8-type 1)
- ABCF3 (ATP binding cassette subfamily F member 3)
- BICD2 (BICD cargo adaptor 2)
- RAI14 (retinoic acid induced 14)
- HNF4A (hepatocyte nuclear factor 4 alpha)
- CCHCR1 (coiled-coil alpha-helical rod protein 1)
- TLE1 (TLE family member 1, transcriptional corepressor)
- ADAM28 (ADAM metallopeptidase domain 28)
- ADAM3A (ADAM metallopeptidase domain 3A (pseudogene))
- EML3 (EMAP like 3)
- CENPC (centromere protein C)
- MAPKAPK2 (MAPK activated protein kinase 2)
- HSPH1 (heat shock protein family H (Hsp110) member 1)
- DNTTIP2 (deoxynucleotidyltransferase terminal interacting protein 2)
- CHEK2 (checkpoint kinase 2)
- KLHL21 (kelch like family member 21)
- PXN (paxillin)
- CMPK1 (cytidine/uridine monophosphate kinase 1)
- PKLR (pyruvate kinase L/R)
- SLC35F6 (solute carrier family 35 member F6)
- IGHM (immunoglobulin heavy constant mu)
- RECK (reversion inducing cysteine rich protein with kazal motifs)
- TIMM17B (translocase of inner mitochondrial membrane 17B)
- PLXND1 (plexin D1)
- BMP2K (BMP2 inducible kinase)
- FZD8 (frizzled class receptor 8)
- CDSN (corneodesmosin)
- ZNF862 (zinc finger protein 862)
- SINHCAF (SIN3-HDAC complex associated factor)
- ATP2B2 (ATPase plasma membrane Ca2+ transporting 2)
- PLPP1 (phospholipid phosphatase 1)
- DHRS2 (dehydrogenase/reductase 2)
- COG7 (component of oligomeric golgi complex 7)
- TRIB1 (tribbles pseudokinase 1)
- TSPAN4 (tetraspanin 4)
- CACNB1 (calcium voltage-gated channel auxiliary subunit beta 1)
- CRK (CRK proto-oncogene, adaptor protein)
- AQP1 (aquaporin 1 (Colton blood group))
- IQGAP1 (IQ motif containing GTPase activating protein 1)
- PAK6 (p21 (RAC1) activated kinase 6)
- RAB11FIP2 (RAB11 family interacting protein 2)
- HFE (homeostatic iron regulator)
- CPNE3 (copine 3)
- COPB2 (coat protein complex I subunit beta 2)
- DLG4 (discs large MAGUK scaffold protein 4)
- GATA2 (GATA binding protein 2)
- AMZ2 (archaelysin family metallopeptidase 2)
- CDC45 (cell division cycle 45)
- BCAT1 (branched chain amino acid transaminase 1)
- ERBB3 (erb-b2 receptor tyrosine kinase 3)
- LINC01565 (long independently transcribed non-coding RNA 1565)
- ANXA11 (annexin A11)
- GINS1 (GINS complex subunit 1)
- EHD1 (EH domain containing 1)
- ADAMTS2 (ADAM metallopeptidase with thrombospondin type 1 motif 2)
- BMP1 (bone morphogenetic protein 1)
- SPAG7 (sperm associated antigen 7)
- ANKRD36BP2 (ankyrin repeat domain 36B pseudogene 2)

Gene list: CPC006 SW948 6H-BRD-K43620258-80.0
